BRD-K50776152_cjd-pla-20-1_H1299_6.0_h_40.0_um
Homo sapiens, Harmonizome dataset LINCS L1000 CMAP Signatures of Differentially Expressed Genes for Small Molecules

Set type: small molecule perturbation
Association: gene-small molecule associations by differential expression of gene following small molecule perturbation
Measurement: gene expression by L1000 assay

Increased expression (87):
- 1060P11.3
- A2M (alpha-2-macroglobulin)
- ADH1B (alcohol dehydrogenase 1B (class I), beta polypeptide)
- ADM (adrenomedullin)
- ALOX5 (arachidonate 5-lipoxygenase)
- AQP9 (aquaporin 9)
- AREG (amphiregulin)
- ARHGDIB (Rho GDP dissociation inhibitor beta)
- ATF3 (activating transcription factor 3)
- ATP11B (ATPase phospholipid transporting 11B (putative))
- BPHL (biphenyl hydrolase like)
- CADM1 (cell adhesion molecule 1)
- CALM3 (calmodulin 3)
- CAP2 (cyclase associated actin cytoskeleton regulatory protein 2)
- CCNB1 (cyclin B1)
- CD24 (CD24 molecule)
- CD74 (CD74 molecule)
- CD9 (CD9 molecule)
- CD93 (CD93 molecule)
- CIAO3 (cytosolic iron-sulfur assembly component 3)
- COL11A1 (collagen type XI alpha 1 chain)
- COL15A1 (collagen type XV alpha 1 chain)
- COL4A1 (collagen type IV alpha 1 chain)
- COL4A5 (collagen type IV alpha 5 chain)
- COMP (cartilage oligomeric matrix protein)
- CPA3 (carboxypeptidase A3)
- CPE (carboxypeptidase E)
- CRABP2 (cellular retinoic acid binding protein 2)
- DKK3 (dickkopf Wnt signaling pathway inhibitor 3)
- DNMT3A (DNA methyltransferase 3 alpha)
- DSP (desmoplakin)
- F11R (F11 receptor)
- FGFBP1 (fibroblast growth factor binding protein 1)
- FGFR2 (fibroblast growth factor receptor 2)
- GATA6 (GATA binding protein 6)
- GJA1 (gap junction protein alpha 1)
- GLUL (glutamate-ammonia ligase)
- GPX2 (glutathione peroxidase 2)
- HLA-DPA1 (major histocompatibility complex, class II, DP alpha 1)
- HLA-DQA1 (major histocompatibility complex, class II, DQ alpha 1)
- HLA-DRA (major histocompatibility complex, class II, DR alpha)
- HOPX (HOP homeobox)
- HPGD (15-hydroxyprostaglandin dehydrogenase)
- IER5 (immediate early response 5)
- IFNAR1 (interferon alpha and beta receptor subunit 1)
- IGFBP5 (insulin like growth factor binding protein 5)
- IL1B (interleukin 1 beta)
- IRF6 (interferon regulatory factor 6)
- JAG1 (jagged canonical Notch ligand 1)
- LMO3 (LIM domain only 3)
- LST1 (leukocyte specific transcript 1)
- MEF2C (myocyte enhancer factor 2C)
- MFAP5 (microfibril associated protein 5)
- MMP2 (matrix metallopeptidase 2)
- MPZL2 (myelin protein zero like 2)
- MTSS1 (MTSS I-BAR domain containing 1)
- MXRA5 (matrix remodeling associated 5)
- NIT1 (nitrilase 1)
- ORC1 (origin recognition complex subunit 1)
- PCSK1N (proprotein convertase subtilisin/kexin type 1 inhibitor)
- PEG10 (paternally expressed 10)
- RGCC (regulator of cell cycle)
- ROBO1 (roundabout guidance receptor 1)
- S100A8 (S100 calcium binding protein A8)
- S100A9 (S100 calcium binding protein A9)
- SCGB1D2 (secretoglobin family 1D member 2)
- SCGB2A1 (secretoglobin family 2A member 1)
- SEMA3C (semaphorin 3C)
- SERPINB2 (serpin family B member 2)
- SFRP4 (secreted frizzled related protein 4)
- SHB (SH2 domain containing adaptor protein B)
- SIRPA (signal regulatory protein alpha)
- SLC2A6 (solute carrier family 2 member 6)
- SNAI2 (snail family transcriptional repressor 2)
- SPARCL1 (SPARC like 1)
- SPRY1 (sprouty RTK signaling antagonist 1)
- SULF1 (sulfatase 1)
- SYNJ2 (synaptojanin 2)
- TCF7L2 (transcription factor 7 like 2)
- TENT4A (terminal nucleotidyltransferase 4A)
- TFAP2A (transcription factor AP-2 alpha)
- THBS1 (thrombospondin 1)
- TNS3 (tensin 3)
- TRIB3 (tribbles pseudokinase 3)
- VAMP1 (vesicle associated membrane protein 1)
- VEGFA (vascular endothelial growth factor A)
- XIST (X inactive specific transcript)

Decreased expression (63):
- LTBP3 (latent transforming growth factor beta binding protein 3)
- NPY (neuropeptide Y)
- CHRDL1 (chordin like 1)
- SORD (sorbitol dehydrogenase)
- GNA11 (G protein subunit alpha 11)
- BST2 (bone marrow stromal cell antigen 2)
- QDPR (quinoid dihydropteridine reductase)
- SACS (sacsin molecular chaperone)
- NNMT (nicotinamide N-methyltransferase)
- NEFH (neurofilament heavy chain)
- HSPA1A (heat shock protein family A (Hsp70) member 1A)
- FAM216A (family with sequence similarity 216 member A)
- S100A10 (S100 calcium binding protein A10)
- RPN2 (ribophorin II)
- NME4 (NME/NM23 nucleoside diphosphate kinase 4)
- PARP2 (poly(ADP-ribose) polymerase 2)
- GMDS (GDP-mannose 4,6-dehydratase)
- SLC25A36 (solute carrier family 25 member 36)
- KANK2 (KN motif and ankyrin repeat domains 2)
- NAP1L1 (nucleosome assembly protein 1 like 1)
- PDZD8 (PDZ domain containing 8)
- SUCLG2 (succinate-CoA ligase GDP-forming subunit beta)
- OSBPL8 (oxysterol binding protein like 8)
- DBF4 (DBF4-CDC7 kinase regulatory subunit)
- NPY1R (neuropeptide Y receptor Y1)
- EXOSC9 (exosome component 9)
- JADE2 (jade family PHD finger 2)
- TNFRSF10B (TNF receptor superfamily member 10b)
- DDX3Y (DEAD-box helicase 3 Y-linked)
- CDC42 (cell division cycle 42)
- HOXC6 (homeobox C6)
- UBE2S (ubiquitin conjugating enzyme E2 S)
- GLRX (glutaredoxin)
- PDLIM4 (PDZ and LIM domain 4)
- BAZ1A (bromodomain adjacent to zinc finger domain 1A)
- TBC1D31 (TBC1 domain family member 31)
- DUSP4 (dual specificity phosphatase 4)
- ZBTB35 (zinc finger and BTB domain containing 35)
- PLAC8 (placenta associated 8)
- RPS4Y1 (ribosomal protein S4 Y-linked 1)
- CHPT1 (choline phosphotransferase 1)
- TFPI (tissue factor pathway inhibitor)
- BEX3 (brain expressed X-linked 3)
- IFIT5 (interferon induced protein with tetratricopeptide repeats 5)
- KAZN (kazrin, periplakin interacting protein)
- MAGEA6 (MAGE family member A6)
- HEBP1 (heme binding protein 1)
- NUP98 (nucleoporin 98 and 96 precursor)
- STOM (stomatin)
- AMD1 (adenosylmethionine decarboxylase 1)
- IFITM2 (interferon induced transmembrane protein 2)
- CLU (clusterin)
- EIF1AY (eukaryotic translation initiation factor 1A Y-linked)
- CTSB (cathepsin B)
- CDKN1C (cyclin dependent kinase inhibitor 1C)
- RRP8 (ribosomal RNA processing 8)
- PENK (proenkephalin)
- DLC1 (DLC1 Rho GTPase activating protein)
- UGCG (UDP-glucose ceramide glucosyltransferase)
- OAT (ornithine aminotransferase)
- MRPS30 (mitochondrial ribosomal protein S30)
- PROM1 (prominin 1)
- MAGEA3 (MAGE family member A3)
